# CRCGN014_HEPG2_3H:F19

Organism: Homo sapiens
Source: Harmonizome dataset Carcinogenome Chemical Perturbation Carcinogenicity Signatures
Set type: small molecule perturbation
Association: gene-small molecule perturbation associations by differential expression of gene following small molecule perturbation
Measurement: gene expression by L1000 assay

4-nitroanthranilic acid 40.6 um perturbation at 3 h in HEPG2 (Carcinogenome)

Increased expression (26):
- MLLT11 (MLLT11 transcription factor 7 cofactor)
- PPARG (peroxisome proliferator activated receptor gamma)
- CARMIL1 (capping protein regulator and myosin 1 linker 1)
- ABCC5 (ATP binding cassette subfamily C member 5)
- GNAI1 (G protein subunit alpha i1)
- ADRB2 (adrenoceptor beta 2)
- E2F2 (E2F transcription factor 2)
- STIMATE (STIM activating enhancer)
- RELB (RELB proto-oncogene, NF-kB subunit)
- NOTCH1 (notch receptor 1)
- SNAP25 (synaptosome associated protein 25)
- CSK (C-terminal Src kinase)
- HOXA10 (homeobox A10)
- GPATCH8 (G-patch domain containing 8)
- MAP7 (microtubule associated protein 7)
- KCNK1 (potassium two pore domain channel subfamily K member 1)
- ANO1 (anoctamin 1)
- XPNPEP1 (X-prolyl aminopeptidase 1)
- CYCS (cytochrome c, somatic)
- RAP1GAP (RAP1 GTPase activating protein)
- TIAM1 (TIAM Rac1 associated GEF 1)
- ANO10 (anoctamin 10)
- HOXA10-HOXA9 (HOXA10-HOXA9 readthrough)
- BTK (Bruton tyrosine kinase)
- EGF (epidermal growth factor)
- DDX42 (DEAD-box helicase 42)

Decreased expression (26):
- SLC7A5 (solute carrier family 7 member 5)
- PCNA (proliferating cell nuclear antigen)
- OXA1L (OXA1L mitochondrial inner membrane insertase)
- PPP2R5E (protein phosphatase 2 regulatory subunit B'epsilon)
- TXNDC9 (thioredoxin domain containing 9)
- TLR4 (toll like receptor 4)
- CD320 (CD320 molecule)
- LDHD (lactate dehydrogenase D)
- CCNB2 (cyclin B2)
- VAT1 (vesicle amine transport 1)
- DHRS7 (dehydrogenase/reductase 7)
- HSD17B11 (hydroxysteroid 17-beta dehydrogenase 11)
- CTNND1 (catenin delta 1)
- HMGCS1 (3-hydroxy-3-methylglutaryl-CoA synthase 1)
- RAI14 (retinoic acid induced 14)
- GNAS (GNAS complex locus)
- TBC1D31 (TBC1 domain family member 31)
- MAP4K4 (mitogen-activated protein kinase kinase kinase kinase 4)
- ABL1 (ABL proto-oncogene 1, non-receptor tyrosine kinase)
- CAAP1 (caspase activity and apoptosis inhibitor 1)
- MAPK13 (mitogen-activated protein kinase 13)
- ZNF586 (zinc finger protein 586)
- ANKFY1 (ankyrin repeat and FYVE domain containing 1)
- WDR70 (WD repeat domain 70)
- PSKH1 (protein serine kinase H1)
- FPR3 (formyl peptide receptor 3)
